Gene list: AKAP12 siRNA 96 hrs GSE53668 mcf7:304
Species: Homo sapiens
Database: Enrichr library MCF7 Perturbations from GEO
Study: GSE53668
Set type: genes differentially expressed in MCF7 cells after a perturbation
Resource: http://www.ncbi.nlm.nih.gov/geo/

Up-regulated or higher (314):
ABRACL, ACTL6A, ADRM1, AHCY, ALDH9A1, ALDOA, ANXA3, AP1S1, AP2M1, AP2S1, ARF3, ARMCX6, ARPC1B, ATOX1, ATP5F1B, ATP5F1C, ATP5MC2, ATP5MC3, ATP5ME, ATP5MG, ATP5MJ, ATP5MK, ATP5PB, ATP5PF, ATP6V0B,
ATP6V0D1, ATRAID, B2M, BAMBI, BASP1, BCAS3, BEX3, BLVRB, BRK1, C12orf57, C18orf32, C19orf33, C19orf53, C1QBP, CAPNS1, CBX4, CD63, CDIPT, CDK4, CEACAM6, CFL1, CHCHD1, CHCHD2, CIAO2A, CIB1,
CKS2, CLIC1, CMC1, CNIH1, COX5A, COX5B, COX6A1, COX6B1, COX7A2, COX7A2L, COX7B, COX7C, COX8A, COXFA4, CREG1, CSRP1, CUTA, CYC1, CYP1A1, CYSTM1, DAD1, DCTN3, DCTPP1, DCXR, DPM1,
DYNLT1, EBPL, ECH1, EEF1A2, EEF1B2, EEF1D, EEF2, ELOB, ELOF1, ERP29, F8A1, FAM174A, FAU, FIS1, FTH1, FTH1P5, FTL, G6PD, GABARAP, GADD45A, GCSHP5, GNAS, GNB2, GNG5, GPX4,
GTF3C6, H2AC19, H2AC6, H2AZ1, H2BC12, H2BC12L, H4C11, H4C3, HADHB, HDAC1, HDGF, HINT2, HMGN3, HMOX1, HSPB1, HSPB8, IDH1, IER2, IER3, IFI6, IMP3, IRF9, ISCA2, ISCU, ISG15,
JPT1, KLF10, KLF4, KPNA2, KRT80, LAMTOR1, LAMTOR5, LAP3, LAPTM4A, LAPTM4B, LASP1, LGALS1, LGALS3, LOC728825, LSM5, LTAP1, MAGED1, MARCKSL1, MCRIP2, MGST2, MIF, MIR1244-3, MKNK2, MORF4L1, MRPL10,
MRPL21, MRPL33, MRPL36, MRPL49, MRPL58, MRPL9, MRPS21, MRPS23, MRPS24, MT-CO3, MTCH1, MYL12A, MZT2A, NAA20, NAA38, NAA50, NDUFA1, NDUFA13, NDUFA3, NDUFB11, NDUFB2, NDUFB3, NDUFB4, NDUFB9, NDUFS6,
NEDD8, NELFCD, NFKBIA, NHERF1, NHP2, NICOL1, NIPSNAP1, NME1-NME2, NOP10, NOP53, OAZ1, OSR2, OTUD6B-AS1, PARD6B, PDLIM1, PDZD11, PFDN5, PFN1, PFN2, PGAM1, PHB1, PHB2, PHLDA2, POLR2I, POLR2J,
POLR2K, PRDX1, PRDX5, PRELID1, PRSS23, PSAP, PSMA6, PSMB3, PSMB5, PSMD8, PTMA, PTMAP5, PTRHD1, PTTG1, RAB25, RBM3, RBM4, RBX1, RNASEK, RPL10A, RPL13, RPL13A, RPL18, RPL18AP3, RPL19,
RPL22, RPL23, RPL28, RPL29, RPL36, RPL4, RPL8, RPL9, RPLP0P6, RPLP2, RPS11, RPS13, RPS14P3, RPS20, RPS25, RPS26, RPS27A, RPS29, RPS3, RPS5, RPS8, RPS9, RXRA, S100A10, S100A11,
S100A13, S100A14, S100A16, SDC4, SEC61B, SEC61G, SELENOH, SELENOW, SERPINH1, SF3B5, SLC25A6, SMARCD2, SMIM5, SNHG19, SNHG29, SNHG6, SNRPG, SRP14, SSR2, SSR4, STRA13, SUMF1, SUMO3, SYNGR2, TAGLN2,
TAX1BP3, TBCC, TIMP1, TMED9, TMEM14A, TMEM14C, TMEM179B, TMEM183BP, TMEM205, TMSB10, TMSB4X, TNFRSF12A, TOMM5, TOMM6, TOMM7, TPD52L2, TPI1, TRIM16, TRMT112, TST, TUBB, TUBB3, TUFT1, TXNIP, UBB,
UBC, UBE2E3, UBL5, UQCR10, UQCR11, UQCRB, UQCRFS1, USP11, VMA22, VPS25, WDR83OS, YBX3, YIF1A, ZNHIT1

Down-regulated or lower (286):
ACTG1, ACTR2, ACTR3, AGR3, AIDA, AMIGO2, ANLN, AP3S1, ARL6IP1, ARMC1, ATAD2, BMI1, BNIP3, BNIP3L, BRIP1, BTBD1, BUB3, BZW1, C2orf69, CA2, CACYBP, CAP1, CBX1, CBX3, CCDC47,
CCND1, CCNG1, CCT2, CCT6A, CD164, CDK2AP1, CDV3, CEP55, CLNS1A, CLTC, COPB1, COPB2, COX6C, CSDE1, CSE1L, CYP1B1, DARS1, DBF4, DCAF6, DCPH1, DDX1, DDX21, DEK, DHX15, DKK1,
DNAJA1, DSP, DYNC1I2, DYNLT3, EAF1, EEF1A1, EEIG2, EIF2A, EIF2S1, EIF2S2, EIF3CL, EIF3E, EIF4H, ELOVL7, EMP2, ENOPH1, EPS8, ETFA, FEN1, FYTTD1, GDF15, GDI2, GET1, GFRA1, GGCT,
GINS1, GLO1, GNA13, GNAI3, GNG10, GPRC5A, GSKIP, GSTM3, GTF2IP1, H2AJ, HACD2, HEXB, HIF1A, HMCN1, HMGB2, HMGN1, HMGN2, HNRNPA1, HNRNPA2B1, HSP90AA1, HSP90AB1, HSP90B1, HSPA1A, HSPA1B, HSPA5,
HSPA8, HSPD1, HSPE1, HSPH1, IARS1, ID2, ID3, IDI1, INTS2, ITGAV, JTB, KARS1, KIF5B, KRT18, KRT6A, KTN1, KYNU, LARP1, LDHA, LPCAT1, LRRC58, LXN, MAD2L1, MALAT1, MAPK6,
MCM6, MELK, MGP, MIR21, MLEC, MLPH, MRFAP1, MSMO1, MT-ATP6, MT-CO1, MT-CO2, MT-ND2, MT-ND3, MTDH, MTHFD1, MYO5C, MYO6, NACA, NARS1, NBPF10, NBPF14, NBPF15, NBPF9, NCOA3, NDUFAB1,
NEK7, NET1, NMD3, NOL11, NPM1, NR2F2, NRIP1, NSA2, NUCKS1, NUCLEOLIN, NUP107, NUSAP1, OAT, OLA1, PABPC1, PANK3, PBK, PFDN4, PGRMC1, PLEKHF2, PLOD2, PPIB, PPIC, PPT1, PRKAR1A,
PRMT6, PRPF40A, PRR11, PSMA1, PSMC1, PSMC5, PSMC6, PSMD12, PSMD6, PTEN, PTGES3, PTRH2, RAB1A, RAB31, RAB5A, RAD21, RAD51C, RAP1B, RARS1, RBBP7, RHOBTB3, RNASEH2A, RNF13, RPL13AP6, RPL23A,
RPL27, RPL30, RPL34, RPL39, RPL41, RPL5, RPN2, RPS18, RPS24, RPS4X, RPS6KB1, S100P, SAT1, SCD, SEMA3C, SERINC1, SET, SETP4, SF3B1, SFXN2, SKA2, SKP1, SLC12A2, SLC25A24, SLC25A3,
SLC38A1, SLC38A2, SLC39A6, SMC4, SMIM14, SMNDC1, SNRPA1, SNRPF, SOD1, SPINT2, SPPL2A, SRP54, SRP9, STAG2, SUCO, SYAP1, SYPL1, SYTL2, SYTL5, TBC1D9, TBCA, TCEAL4, TFRC, TMA7, TMED10,
TMEM123, TMEM64, TMX1, TNPO1, TOP2A, TOP2B, TPD52L1, TPT1, TRIM37, TRMT5, TSPAN13, TTC3, UBA2, UBP1, UBXN4, UGDH, UGP2, UNG, USP1, USP32, UTP18, VAMP7, VBP1, VPS29, WWP1,
XRCC5, YME1L1, YWHAQ, YWHAZ, ZC3H11A, ZCRB1, ZDHHC20, ZMPSTE24, ZNF217, ZNG1A, ZSWIM6
